# CPC019 PC3 24H-BRD-K80094086-10.0

Organism: Homo sapiens
Source: Enrichr library LINCS L1000 Chem Pert
Set type: genes differentially expressed after treatment with a drug or compound
Resource: https://clue.io/

Up-regulated or higher (63):
AAGAB, ADAR, ADH5, APOE, ARHGAP33, ASIC2, ATF1, ATP1A1, ATP2B1, ATP6V0C, ATXN10, BBIP1, BIN3-IT1, CA4, CACNB2, CALU, CAPN9, CASKIN2, CCDC144A, CD8B, CEBPD, CEP72, CLDN7, CREM, CRY2,
CRYGB, CRYGC, DEFB1, DNAH3, DUSP7, ESR1, FGFR4, FN1, FOXC2, GNAI3, GREM1, HBB, HDAC6, HNRNPH3, ITGB3, ITIH3, NOS3, NR2F6, OSBPL7, PLSCR2, PLXNA1, PMPCA, PNLIPRP2, PPIL2, PRKAR1A,
PRR5, RFX1, SLC29A1, SLC5A6, SMARCA4, SNHG20, SOD2, SPINK2, SPPL2B, SQLE, SRC, ST3GAL6, VPS26C

Down-regulated or lower (17):
CADM4 CGA APOC4 YIPF1 TIMM17B ASGR2 GNPDA1 TPM1 PRR15L RFC2 CNOT4 IKBKE FBN1 PTPN22 EED LRRC41 GGCX
